Organism: Homo sapiens
Source: Harmonizome dataset Tahoe Therapeutics Tahoe 100M Perturbation Atlas
Set type: drug perturbation
Association: gene-drug perturbation associations by differential expression of gene following drug perturbation
Measurement: gene expression by RNA-seq

Increased expression (100):
SMAD3, MYH9, HIVEP2, EEF2, TGM2, MAP4K4, VEGFA, SIPA1L1, FAM20C, CEP250, ADAMTS14, TNIP1, HNRNPA1, MYC, PLEC, GPRC5A, COL7A1, OS9, ABTB2, CNOT12, HLA-B, KSR1, PFKP, DCBLD2, NTN4,
RPL3, PCBP2, MT2A, ANGPTL4, SRRM2, AKAP12, MYO10, NHS, NUMA1, GFPT2, NAV2, YBX3, SEPTIN9, CPNE1, CTDSP2, HSPA8, BHLHE40, LOC112694756, APLP2, RFFL, ECE1, SLC6A6, HLA-C, STK38L, SHB,
SERPINE1, ZNF469, MSN, EEF1A1, DSCAM, MAD1L1, HNRNPA2B1, FLNA, PPP1R15A, WWTR1, RNF213, DYNC1H1, SIK3, BCL3, SFTPA2, LAMC1, INTS1, NONO, PMEPA1, PALM2AKAP2, CTNND1, EIF4H, SPSB1, TBC1D8, MEIS1,
SEMA4B, APP, EZR, IL1R1, OPTN, NFE2L1, NFKBIZ, SUPT6H, MAFK, NCOR2, EHBP1L1, LOXL2, AMPD3, B2M, BRD2, PPFIBP1, STX1A, HNRNPH1, IFI44L, DHX38, KIAA1217, TRIO, NIBAN2, MX1, B4GALT5

Decreased expression (100):
GAPDH, FN1, PDE4D, CXCL8, VIM, LOX, SDK1, CDH13, SCD, TFPI2, DPYD, MEF2A, HSPA5, ITPR1, CD55, TMSB10, CAMK1D, ITGA2, USP34, SERPINE2, RAB1A, PTGS2, TAS2R14, MTSS1, NRG1,
PSD3, ERO1A, HSP90B1, APBB2, STC1, RAI14, AGAP1, LMAN1, PTMA, DLG1, GOLGA4, KDM2A, NAMPT, RABGEF1, LRRFIP1, GPC6, HMGA2, ABCA1, P4HB, CDCP1, RBMS3, S100A6, OXR1, ZMYND8, IER3,
CANX, TMTC1, RBPJ, ENO1, BTG1, TMEM165, SEC31A, TM4SF1, MSRB3, GBE1, RIOK3, EFNA5, GNAS, HMGA1, TIMP3, RICTOR, PDIA3, MAP4, CDK14, SRGAP1, MAGI2, OSMR, MAML3, NBEAL1, ASH1L,
CLMP, TANC2, JMJD1C, ZFP36L1, DIAPH2, MECOM, GREB1L, PLIN2, ADAMTS6, ZNF292, FBN1, TTC3, TMEM263, ITGB3, PGK1, ANK3, CA12, MKLN1, S100A10, PTPN12, DENND4A, NF1, CUX1, RPL34, SYT1

Gene set: Oxaliplatin_NCI-H1792
Oxaliplatin perturbation in NCI-H1792 cell line (Tahoe Therapeutics)
